Silenced gene: STAG2
Species: Homo sapiens
Database: CM4AI KOLF21J CRISPRi Gene Perturbation Atlas, Harmonizome

Up-regulated genes (292):
SLC1A7, CD177, SDS, HRG, MCF2L, FOXM1, ANKFN1, TOMM20L, CBLN1, HTR4, TIPE2, AKR1D1, RASGRF2, PEX1, EPS15L1, ANGPTL5, DBH, ANKRD20A1, UGT1A8, DBF4B, RELN, CFAP299, ZNF354C, TIE1, NOXO1,
SIM1, OTUD5, UXT, LINC02798, NKPD1, SLC32A1, TBC1D10C, METTL15, MYH8, GP1BB, TP53INP2, HOXB3, FGF9, CFLAR, CD163, SLC35E2B, BAHCC1, LRRC4, ELN, DNAH12, BTBD16, ZC3H6, ENTHD1, SIAH2, C17orf100,
SI, EDDM13, ZNF138, EMCN, GNG7, ALS2, ATL3, TEX53, CTLA4, NRSN2, PCP2, HRH4, OXLD1, NIBAN3, TTYH3, ZIC2, AKAP9, HPCAL4, ZNF467, MCOLN2, SPINT2, MICU3, SLC25A34, KLHL13, ACTG2,
LGALS14, SPMIP9, ERBB3, ALDH3A1, OVCH1, TMEM40, OVCH2, SLC17A7, GALNT18, TMSB15A, NELL1, ATF7IP, TRPM1, ABCA9, AMPD1, SPX, CSAG2, GADL1, SGCG, ATP6V0A1, TMEM82, KLK15, C4orf50, WAS, CELA2B,
TLK1, OR14A16, C19orf67, CFAP70, PARK7, MMD2, ATG4A, NHLRC2, FCRLB, SBF2, OVOL3, TMEM151A, ZIC4, ESRRG, CHIT1, KLHL11, NYAP1, PLVAP, CAMK1G, BMP8B, ERCC6L, SLC6A12, HSD11B1L, UBA7, ORM2,
SULT2B1, SCFD2, CYP2C19, PRB2, POU4F1, ARHGAP20, CACNB1, NOS2, C8orf48, BTN1A1, LY6G6D, NTRK2, ADAM29, GTPBP6, DLL4, HSF5, BTG4, PSKH2, JAML, SPRR2F, ARR3, NHLH1, ABO, ADAMTSL2, SLC23A3,
OCSTAMP, CDK19, CLEC1A, OR6F1, HAMP, EFCAB3, AVP, AKR1B15, ARHGAP40, GML, TIGIT, KLHL3, ITFG1, SLC12A1, LPIN1, NIPAL4, LMOD3, LRIG1, PTPN1, CDH4, BCHE, CUTA, EFNA2, HK3, RNASE10,
TCF7L1, ZNF441, MYZAP, ZFP92, TRPV5, CMA1, HMGCL, MRPS16, RAB11FIP4, SLC8A1, LCP1, STK4, TRPV2, PLAC8, SLC25A45, SPDYE6, TRIM2, ENTPD8, NHLH2, ELF4, CHRND, TGM1, CAMTA1, SFTPD, PCDHA2,
SPNS2, CMTM5, VSTM2B, HS3ST6, TUBB8, TRIM42, CPLX1, FMO1, ZNF703, AMH, KLF5, PAX8, BORCS5, GOLGA6C, ATP8B1, MRLN, CCNA1, SQOR, OR7D2, RSPH10B, PCDHB12, SCG2, RAB36, DAZAP2, ATP6V0E1,
RBP4, ESR1, CSPG4, PPBP, LOC124903233, ISL2, SLC12A3, EFCAB9, GPR62, IL33, CMKLR1, SPOCK2, RNF39, WNT5B, LRRN4, GABRR3, TMOD4, NR1H3, SPATA9, JMJD4, PCDH10, RPA4, PKD2, CD160, CLEC14A,
IRF4, KPNA1, LGALS2, RFPL2, OSBPL5, SLFN12, KCTD7, GCNA, RAPGEF3, GIMAP4, OR1R1, MYBPC1, TENM1, SLC2A2, TAGAP, DRD2, CD22, GNRHR, GOLGA8H, OR56B1, LAMP3, TMEM236, NTMT2, ZBTB16, ATP6V1G1,
TMEM121, IP6K3, MUCL3, FAM131C, PEAK3, OAZ3, NXPH4, MXD1, AHSG, SLC22A8, NFILZ, PSG3, PLK5, SNX31, KCNA2, PCDH11X, MSLN
